Set: BRD-K56401968
Species: Homo sapiens
Database: Harmonizome dataset LINCS L1000 CMAP Chemical Perturbation Consensus Signatures
Set type: small molecule perturbation
Association: gene-small molecule associations by differential expression of gene following small molecule perturbation
Measurement: gene expression by L1000 assay

Increased expression (240):
CLN6, TEX261, AEN, MTR, BICRA, HELLS, PPRC1, PPP2R2D, LARP1, SCRIB, ADGRE1, PTPRS, CAPN11, MKI67, DENND3, IL22, UBAP2, GHSR, RAB11FIP3, SPR, SNAPC4, PRR7, CROCC, LIG1, TMPRSS5,
DDX42, DNAAF8, DRD4, NECTIN1, EBI3, TRIM15, ZNF446, HNRNPAB, KPNB1, PA2G4, MRM1, NOP14-AS1, TUBG1, ACTMAP, ATP13A2, TRMT61A, CDC42BPB, PAQR6, NYX, AMH, ROS1, IHH, C10orf95, BRPF1, SMG5,
SGSH, BNC2, PDZD8, PCDH1, NUP188, CACNB3, NAT9, SEMA3B, GRINA, NR2F2, XPC, BPTF, NBN, CD70, MICALL1, MISP, SMG7, ERF, PRKD2, KMT2B, POU2F1, ARIH1, ZSCAN2, GALNT2, HARS1,
NOP56, RNF31, IRGQ, PRMT1, CASKIN2, TRAM2, NPR1, CPSF6, CAVIN2, EMX1, ZFP36L1, NRL, KIF1C, IRAK1, ASMTL-AS1, DNAJB2, MYO1E, HKDC1, BAX, TACC2, PTBP1, USP19, SAP30L-AS1, PDCD11, PPY,
DBNDD1, NR5A1, PLEKHM2, CARM1, TNPO2, NUDT18, HMHB1, EIF5B, HCG9, CCKBR, TNFRSF10C, DAPK1, TYRO3, TELO2, HNF4A, MCMBP, LFNG, LIPE, KIF13B, SPHK2, PDIA5, FLT4, ATIC, TAOK2, UNC45A,
IMPDH2, DNAJB12, CCT5, HTT, C22orf31, PRPF31, SOX12, NCOR2, MAPK8IP1, SPTAN1, PIN1P1, CLTB, APOL5, SLC37A1, CBX6, UNC119B, RNF126P1, AURKB, DNM1, RAB15, LETM1, PLEKHA4, GRIK4, POU2F2, LILRA3,
OR3A3, PHLDA3, GDPD5, TTC23, DUX4L8, CHRNA5, ADGB, CELA2A, CCT7, TCF3, NT5DC2, LEP, SF3B4, CREB3L1, CNOT3, XRCC3, IL9, BATF3, SLC25A42, FGF22, GMDS, KLF13, REXO4, FOXD3, FTO,
PRDM11, PRRC2A, BRCA1, CAD, FAM222B, TXNRD2, SMC1A, SLC19A1, RBMY2FP, PARD3, SOX21, ZBTB7C, PFAS, THEM6, GYG2, AJAP1, ZNF444, MYH7B, REEP4, LRRC41, SFTPA2, APBB3, SERPINA1, SYMPK, MTMR10,
MBL1P, PLCE1, BOP1, JADE2, TMEM115, GRAP, CDT1, FDXR, MBOAT7, MIEF1, TLN2, FKRP, PRMT5, CBARP, TLX2, TONSL, IL18R1, ZFAND3, B4GALT7, ZBED1, FBRS, ITPK1, PPM1G, MMP28, SH3BP2,
ABLIM1, MKRN3, BOK, COMMD4, CCDC33, SEMA3G, ZFHX3, KCNK13, MC1R, AMBRA1, MAGEA4, AGRN, IL22RA1, AVPI1, CHRNA10

Decreased expression (170):
GLOD4, MARCHF1, ASB8, CTLA4, CISD1, RRAGB, NMU, TVP23B, PLPPR1, PIGK, CYP2C8, MEAF6, STK32B, ACTR3, EYA1, HSD17B2, HABP2, DLG2, FCMR, MLF1, UBE2G1, CYP1A2, HLA-DMA, PTPN22, MPC2,
ELP4, RNASE6, NIPSNAP2, FIG4, BCHE, ANXA10, CRIPT, MKLN1, SEC22A, PRCP, GABRA4, STYXL1, MAN1A1, AK5, DIO1, PDE2A, OARD1, PRKAG2, RAP1A, IMPACT, RAG1, CALU, COLEC10, CKS1B, FCGR2B,
LAIR1, SSPN, PCDH7, COPS3, CD180, EIF3I, EXT1, EIF1B, PDCD10, KRT33B, TMEM248, ITIH4, ADRB2, CYP2E1, PIK3C2G, SPOP, HS3ST1, TRPS1, DBR1, ACKR5, NAIP, GPD2, ZNF816, QRSL1, GSTM3,
ITM2A, TXNRD3, TMEM45A, CFHR2, SERPINA7, NDUFB2, CYTL1, RAB40B, C8A, LBH, RAB6A, AIP, DGKG, WFDC1, EHHADH, SMARCD3, HMGB2, DCAF16, SCAMP1, ZNF223, COX7A1, ITGAM, DOK2, RBM4B, ARNT2,
RYK, ECHDC3, TMEM183A, EIF4A2, VEGFC, TSN, LAMTOR3, GRIK2, FMOD, TMEM50B, TLR1, SNAI2, CAPZA2, DOCK10, H2BC5, VLDLR, CFH, PICALM, PRKCB, DSP, SCD5, MYNN, TTI2, FYB1, ARHGAP25,
ACTR6, SELENOF, MYOC, STX8, EFHD1, AGTR1, CSN1S1, ZNF365, PEX7, HIPK3, HNMT, PCMT1, C1QB, HERC3, C9, LAMTOR5, POLB, ADH1A, UBE2D3, OPCML, ULK2, HLA-DRB6, MED20, LMOD1, KLF11,
ENPP4, COX8A, VEGFA, NDRG2, PSMB1, NDFIP1, RCAN2, CYP39A1, MTHFD2L, MAF, GNAL, PLAAT4, AFF4, PDGFC, LRRC37A3, KRT34, UBE2L6, ITPR1, TCEAL1, CRMP1
